Gene list: CPC015 A375 6H-terfenadine-10.0
Species: Homo sapiens
Database: Enrichr library LINCS L1000 Chem Pert
Set type: genes differentially expressed after treatment with a drug or compound
Resource: https://clue.io/

Up-regulated or higher (102):
- ADAMTS7 (ADAM metallopeptidase with thrombospondin type 1 motif 7)
- ADH5 (alcohol dehydrogenase 5 (class III), chi polypeptide)
- AGO2 (argonaute RISC catalytic component 2)
- AK2 (adenylate kinase 2)
- ALDH18A1 (aldehyde dehydrogenase 18 family member A1)
- ALDH3A2 (aldehyde dehydrogenase 3 family member A2)
- ANXA11 (annexin A11)
- APOE (apolipoprotein E)
- AQP1 (aquaporin 1 (Colton blood group))
- ARHGAP12 (Rho GTPase activating protein 12)
- ARHGAP28 (Rho GTPase activating protein 28)
- ARHGEF3 (Rho guanine nucleotide exchange factor 3)
- ARID5B (AT-rich interaction domain 5B)
- ART1 (ADP-ribosyltransferase 1)
- ASRGL1 (asparaginase and isoaspartyl peptidase 1)
- ATP2C1 (ATPase secretory pathway Ca2+ transporting 1)
- ATP5F1D (ATP synthase F1 subunit delta)
- ATP5PF (ATP synthase peripheral stalk subunit F6)
- BAP1 (BRCA1 associated deubiquitinase 1)
- BATF (basic leucine zipper ATF-like transcription factor)
- BCLAF1 (BCL2 associated transcription factor 1)
- C11orf71 (chromosome 11 open reading frame 71)
- C2CD5 (C2 calcium dependent domain containing 5)
- C5 (complement C5)
- CA12 (carbonic anhydrase 12)
- CACNG4 (calcium voltage-gated channel auxiliary subunit gamma 4)
- CACNG5 (calcium voltage-gated channel auxiliary subunit gamma 5)
- CALU (calumenin)
- CAMK1G (calcium/calmodulin dependent protein kinase IG)
- CARMIL1 (capping protein regulator and myosin 1 linker 1)
- CBFA2T2 (CBFA2/RUNX1 partner transcriptional co-repressor 2)
- CBX4 (chromobox 4)
- CCDC22 (CCC complex scaffolding subunit CCDC22)
- CCHCR1 (coiled-coil alpha-helical rod protein 1)
- CCL25 (C-C motif chemokine ligand 25)
- CCR9 (C-C motif chemokine receptor 9)
- CDC20 (cell division cycle 20)
- CDHR1 (cadherin related family member 1)
- CEP72 (centrosomal protein 72)
- CEP76 (centrosomal protein 76)
- CHRNG (cholinergic receptor nicotinic gamma subunit)
- CRBN (cereblon)
- CRISP1 (cysteine rich secretory protein 1)
- CRTC3 (CREB regulated transcription coactivator 3)
- CRY2 (cryptochrome circadian regulator 2)
- CRYGA (crystallin gamma A)
- CRYGB (crystallin gamma B)
- CRYGC (crystallin gamma C)
- CTF1 (cardiotrophin 1)
- CYP4A11 (cytochrome P450 family 4 subfamily A member 11)
- CYP4B1 (cytochrome P450 family 4 subfamily B member 1)
- DBH (dopamine beta-hydroxylase)
- DDX4 (DEAD-box helicase 4)
- DECR2 (2,4-dienoyl-CoA reductase 2)
- DLGAP1 (DLG associated protein 1)
- DLGAP4 (DLG associated protein 4)
- DMPK (DM1 protein kinase)
- DNTTIP2 (deoxynucleotidyltransferase terminal interacting protein 2)
- DSG2 (desmoglein 2)
- EDNRB (endothelin receptor type B)
- EIF1AX (eukaryotic translation initiation factor 1A X-linked)
- EIF4B (eukaryotic translation initiation factor 4B)
- ELAVL1 (ELAV like RNA binding protein 1)
- EP400 (E1A binding protein p400)
- EPOR (erythropoietin receptor)
- ERLIN1 (ER lipid raft associated 1)
- EZH1 (enhancer of zeste 1 polycomb repressive complex 2 subunit)
- FAT1 (FAT atypical cadherin 1)
- FBXO9 (F-box protein 9)
- FMO2 (flavin containing dimethylaniline monoxygenase 2)
- FOXC2 (forkhead box C2)
- GTF2H2B (general transcription factor IIH subunit 2B (pseudogene))
- HLF (HLF transcription factor, PAR bZIP family member)
- HOMER2 (homer scaffold protein 2)
- HSD17B11 (hydroxysteroid 17-beta dehydrogenase 11)
- HSPH1 (heat shock protein family H (Hsp110) member 1)
- ITPR1 (inositol 1,4,5-trisphosphate receptor type 1)
- JPT2 (Jupiter microtubule associated homolog 2)
- LAP3 (leucine aminopeptidase 3)
- MBD3 (methyl-CpG binding domain protein 3)
- MELK (maternal embryonic leucine zipper kinase)
- MNAT1 (MNAT1 component of CDK activating kinase)
- NABP1 (nucleic acid binding protein 1)
- NAXD (NAD(P)HX dehydratase)
- NCR3 (natural cytotoxicity triggering receptor 3)
- NOS3 (nitric oxide synthase 3)
- NOTCH1 (notch receptor 1)
- NPR2 (natriuretic peptide receptor 2)
- NR0B1 (nuclear receptor subfamily 0 group B member 1)
- NR0B2 (nuclear receptor subfamily 0 group B member 2)
- ODR4 (odr-4 GPCR localization factor homolog)
- OGFRL1 (opioid growth factor receptor like 1)
- P4HA2 (prolyl 4-hydroxylase subunit alpha 2)
- PHKB (phosphorylase kinase regulatory subunit beta)
- PRCP (prolylcarboxypeptidase)
- PTK2B (protein tyrosine kinase 2 beta)
- RAD50 (RAD50 double strand break repair protein)
- SNCA (synuclein alpha)
- SORBS3 (sorbin and SH3 domain containing 3)
- SYK (spleen associated tyrosine kinase)
- TGFB2 (transforming growth factor beta 2)
- UTP14A (UTP14A small subunit processome component)

Down-regulated or lower (44):
- AAGAB (alpha and gamma adaptin binding protein)
- ADAM17 (ADAM metallopeptidase domain 17)
- ANKRD26 (ankyrin repeat domain 26)
- ARL3 (ARF like GTPase 3)
- ASF1A (anti-silencing function 1A histone chaperone)
- ASS1 (argininosuccinate synthase 1)
- ATXN7L1 (ataxin 7 like 1)
- BAD (BCL2 associated agonist of cell death)
- BBLN (bublin coiled coil protein)
- BCLAF1 (BCL2 associated transcription factor 1)
- CALM1 (calmodulin 1)
- CHL1 (cell adhesion molecule L1 like)
- CHRNA4 (cholinergic receptor nicotinic alpha 4 subunit)
- COPZ1 (coat protein complex I subunit zeta 1)
- CRB1 (crumbs cell polarity complex component 1)
- CTNNA1 (catenin alpha 1)
- CYP1A1 (cytochrome P450 family 1 subfamily A member 1)
- DDX10 (DEAD-box helicase 10)
- DLG3 (discs large MAGUK scaffold protein 3)
- EGFR (epidermal growth factor receptor)
- EPHB1 (EPH receptor B1)
- EVA1B (eva-1 homolog B)
- FAM215A (family with sequence similarity 215 member A)
- FAM234B (family with sequence similarity 234 member B)
- GABBR1 (gamma-aminobutyric acid type B receptor subunit 1)
- GTPBP4 (GTP binding protein 4)
- H2AZ1 (H2A.Z variant histone 1)
- HTR3A (5-hydroxytryptamine receptor 3A)
- HTR5A (5-hydroxytryptamine receptor 5A)
- IDS (iduronate 2-sulfatase)
- IFT74 (intraflagellar transport 74)
- IGFALS (insulin like growth factor binding protein acid labile subunit)
- KPNA6 (karyopherin subunit alpha 6)
- LGI2 (leucine rich repeat LGI family member 2)
- NIBAN1 (niban apoptosis regulator 1)
- OR7C1 (olfactory receptor family 7 subfamily C member 1)
- PIGB (phosphatidylinositol glycan anchor biosynthesis class B)
- PLSCR1 (phospholipid scramblase 1)
- POP4 (POP4 ribonuclease P/MRP subunit)
- PTPN21 (protein tyrosine phosphatase non-receptor type 21)
- TARBP1 (tRNA guanosine 2 -O-methyltransferase TARBP1)
- TBX10 (T-box transcription factor 10)
- TOR1A (torsin family 1 member A)
- TP53BP2 (tumor protein p53 binding protein 2)
